Set: MAP3K8 LJP002 MCF10A 24H:BRD-K49468759-001-01-8:10
Species: Homo sapiens
Database: KEA3, L1000FWD kinase drug targets library
Content: genes that change under drugs that target the kinase (L1000)

Genes (452):
AAK1, ABCA8, ABCG2, ABHD2, ACAT1, ACSL1, ACTN1, ACVR1B, ADAM19, ADAM28, ADCY1, ADGRG2, ADH1B, AGPAT5, AGT, AHNAK, AKR1B1, AKR1C1, AKR1C2, AKR1C3, ALB, ALDH1A1, ALDH1A2, ALDH7A1, ANKRD6,
ANXA1, AQP3, ARHGEF10, ARMCX2, ARPP19, ASCL1, ASMTL, ASPN, ASRGL1, ATF5, ATP2A2, ATP8B1, AUTS2, BAD, BEX3, BEX4, BGN, BHMT, BICD2, BLNK, C1QB, C1S, C2CD5, C7, CA12,
CALML5, CAPN3, CAST, CCL18, CCL4, CCND2, CCNE2, CCR7, CCT2, CD163, CD24, CD36, CDCA4, CDH11, CDH16, CDH17, CDK12, CDSN, CEACAM6, CELSR2, CFB, CGRRF1, CHI3L2, CIAPIN1, CIT,
CKB, CKS2, CLEC5A, CLIC4, CLPX, CNDP2, CNPY3, COL11A1, COLEC12, COQ8A, CPM, CPQ, CRABP2, CRIP2, CSRP1, CST1, CST7, CTSG, CTSW, CXCL12, CXCR4, CYB5A, CYP3A5, DAXX, DCUN1D4,
DDAH1, DDX3Y, DEFB1, DEPTOR, DHRS3, DMD, DNAJC12, DOCK1, DPYSL2, DRC9, DUSP1, DUSP3, DUSP5, DYSF, EDNRB, EFNA1, EFR3A, EGFR, EHF, EIF5A, ELF5, EMX2, ENC1, ENO3, ENOPH1,
EPHX1, ESD, ESRP1, F5, FABP4, FABP7, FAM162A, FAR2, FAS, FBLN1, FCER1A, FCGBP, FCGR1BP, FLG, FXYD5, FYB1, GADD45B, GALE, GARRE1, GATA3, GDF15, GFUS, GJA1, GNPDA1, GPM6B,
GPRC5A, GPX1, GRAMD1C, GRB7, GSAP, GYG2, H1-10, HAL, HAPLN1, HIC2, HIP1R, HMGCS1, HNRNPC, HOXA5, HOXD1, HS3ST1, HSP90AA1, HSPA4L, HSPA8, HYOU1, ID1, IDH2, IER2, IFIT3, IFITM1,
IFITM2, IFITM3, IFT27, IGF1, IGFBP2, IGFBP3, IGHD, IGHM, IGKC, IGKV1-5, IGKV4-1, IGL, IL33, IMPA2, IPO13, ISCA1, ISG15, ITGA6, ITGAV, ITK, ITPR3, JADE2, JCHAIN, KCNJ16, KCNN4,
KCTD12, KIAA0930, KLHL21, KLHL9, KLK11, KRAS, KRT1, KRT16, KRT19, KRT23, KRT6B, KYNU, LANCL2, LCN2, LGR5, LHFPL6, LIMCH1, LORICRIN, LPXN, LTF, LXN, LY75, LY86, LYPD3, MACF1,
MAP4, MAP7, MAPK13, MARCKS, MAST4, MATN2, MBOAT2, MCAM, MCTP2, MEGF9, MEIS1, MFAP5, MFHAS1, MGLL, MINK1, MMP12, MMP14, MMP7, MMP9, MSH6, MSL1, MSRB1, MT1E, MT1M, MTSS1,
MTUS1, MXRA5, MYBL1, MYLIP, MYO5C, NAMPT, NAPA, NELL2, NFATC3, NFE2L1, NFE2L3, NIBAN1, NINJ2, NME7, NNMT, NPDC1, NPY1R, NR1H2, NRCAM, NRN1, NSDHL, NT5E, NTRK2, NUCKS1, NUP210,
OAT, OLFM4, OSTM1, OXA1L, OXSR1, P2RX5, PAM, PAWR, PAX2, PBX1, PCP4, PDLIM4, PDLIM7, PDZK1, PDZK1IP1, PEG10, PGGHG, PGK1, PHACTR2, PHLDA1, PID1, PITX1, PLCB4, PMP22, POLE,
POSTN, PPOX, PRAME, PRKCA, PRNP, PSD3, PSENEN, PSMB4, PTPN3, PTPRD, PXMP2, RAB11A, RAB29, RAB4A, RAB6A, RANBP1, RAPGEF5, RARRES1, RBMS1, REG1A, REG3A, RFC5, RFX5, RGS10, RHOB,
RHOBTB3, RHOC, RNASE4, ROBO1, RPA2, RPL37A, RPS11, RRAGD, S100A14, S100A7, S100A9, SCD, SCG5, SCGB1D2, SCML1, SCNN1A, SCYL3, SDC4, SELENBP1, SELL, SEMA3C, SEMA4D, SEMA6A, SERPINA1, SERPINA3,
SERPINB3, SERPINB4, SERPING1, SET, SFN, SFTPB, SH3TC1, SIDT2, SIK1, SLC15A2, SLC1A1, SLC1A4, SLC27A2, SLC27A3, SLC2A10, SLC2A6, SLC38A1, SLC39A6, SLC43A3, SLC5A6, SLC75A1, SLC7A8, SMAD3, SMAD7, SMPDL3A,
SNAPC1, SOD2, SORT1, SOX9, SP100, SPAG16, SPEN, SPRR2B, SRSF5, SRSF6, ST13, STAB1, STEAP1, STOM, STXBP2, SULT1A1, SYNE2, TACC2, TAF1D, TAGLN2, TAX1BP1, TCF12, TCTN1, TF, TFPI,
TGFA, TGFB1I1, TGFBI, THAP11, TLCD3A, TLE1, TM4SF1, TMC5, TMEM158, TMEM255A, TMEM45A, TNC, TNFSF10, TNIP1, TOR3A, TPD52, TPSAB1, TPSB2, TRIM37, TRIP10, TRPC1, TSPAN12, TSPAN3, TSPAN7, TTC39A,
TUBB3, TXNIP, TYMP, UBE3B, UGDH, UGT2A3, UGT2B17, UROD, USP3, USP6NL, UTP14A, VEGFC, WASF1, WFS1, WNK1, WNT5A, WSCD1, WWOX, XIST, XPNPEP1, XRCC5, YBX3, YME1L1, ZBTB35, ZC3HAV1,
ZNF32, ZNF586
